Ifosfamide-143 mg/kg in Saline-Rat-Liver-5d
Rattus norvegicus, Enrichr library DrugMatrix

Set type: genes differentially expressed in rat or human cells and tissues after a compound
Resource: https://ntp.niehs.nih.gov/drugmatrix/

Up-regulated or higher (307):
Aadac, Abcb11, Abcb6, Acaa2, Acadl, Ace, Acsl4, Acsm2, Auh, Akr7a3, Alad, Alas1, Aldh6a1, Anapc11, Ankrd13c, Apcs, Apoa2, Arl2bp, As3mt, Asgr1, Atg12, Atp5f1a, Atp5f1c, Atp5mf, Atp5po,
Atp6ap2, Baz1b, Bola1, Bri3, C1qbp, C2, C4bpb, C5h1orf210, C9, Ca3, Carhsp1, Ccl22, Cd302, Cd3d, Cdh1, Cfi, Chchd3, Chmp5, Churc1, Cib1, Cisd1, Cmbl, Cmc1, Cnn3, Cnot10,
Commd5, Cops4, Cox14, Cp, Cr1l, Cstb, Cyb5a, Cyp1a2, Cyp2c6, Cyp3a18, Cyp7a1, Ddc, Decr1, Dennd5a, Dennd6a, Dhrs1, Diaph1, Dmac1, Dnaja2, Dnajc15, Dpp4, Dram2, Dusp11, Ebpl, Eif2s1,
Eif3h, Emc2, Emc3, Ephx1, Erlin1, Esd, F10, Fabp7, Fam98a, Farsb, Fcf1, Fkbp11, Fmc1, Fmo5, Fth1, Gch1, Gchfr, Gclm, Glul, Glyatl2, Gnpnat1, Grhpr, Grpel1, Gsr, Gsta2,
Gsta3, Gstp1, Gstt3, Gtf2h5, Gusb, Haao, Havcr1, Hdip1, HIAT1, Hibadh, Hif1a, Hnrnpm, Hprt1, Hsd17b2, Hspa8, Hspe1, Hypk, Icam1, Il33, Ints13, Itih3, Itih4, Itpa, Jade1, Kdelr2,
Krcc1, Lamtor2, Laptm4b, LOC120101643, LOC494529, Lrp11, Lrpprc, Luc7l2, Lurap1l, Lypla1, Lyplal1, Man1a1, Manba, Manf, Marchf6, Mat1a, Mat2b, Mbl1, Mcee, Mdh2, Mgmt, Mgst1, Micos10, Mrpl16, Mrpl28,
Mrpl32, Mrpl41, Mrpl43, Mrpl53, Mrps12, Mrps28, Mrps30, Mrps33, Mrps35, Mtarc2, Mtx2, Naxd, Naxe, Ndufa10l1, Ndufa5, Ndufb11, Ndufb7, Ndufb8, Ndufs2, Ndufs6, Nfasc, Nipsnap1, Nipsnap3a, Nme2, Nqo1,
Nrbp2, Nsun2, Orm1, Pacc1, Pbld1, Pck1, Pdia5, Pemt, Pfdn5, Pgcka1, Phb2, Pitpnb, Plau, Pnpt1, Pc, Polr2i, Popdc2, Prdx1, Prdx4, Prodh2, Psma2, Psma4, Psma5, Psma6, Psmb10,
Psmb3, Psmb4, Psmb9, Psmd6, Psme1, Psme2, Pxmp2, Pyroxd2, Rab11a, Rbbp6, Rbbp7, Rbis, Rbks, Rfc1, RGD1564906, Rida, Rmi1, Rnase4, Rnf128, Rnls, Rpl10, Rpl18, Rpl23, Rpl32, Rpl35a,
Rpl39, Rps10, Rps15, Rps17, Rps20, Rps3a, Rps6, Rps8, Scp2, Sdhb, Sds, Sec11a, Selenof, Selenoh, Serpina10, Slc40a1, Smad5, Smagp, Smim8, Snrnp27, Snrpel1, Snx5, Sod1, Sod2, Sorbs1,
Spns1, Spp2, Srd5a1, Stbd1, Stt3b, Sub1, SULT1C1, Sult2a1, Tarbp2, Tbca, Tceal8, Tcp1, Tent4b, Tgoln2, Thap3, Timm10, Timm8a1, Tmed7, Tmed9, Tmem134, Tmem183a, Tmem256, Tmem50a, Tnf, Tpt1,
Trap1, Trappc13, Trappc6a, Trpm7, Tsen34, Tspan12, Tubb4b, Txn1, Uba2, Ubl3, Ubl4a, Ufsp2, Ugdh, UGT1A6, Ugt2b15, Unc50, Upb1, Uqcc2, Uqcrc2, Uqcrh, Urod, Use1, Usp33, Uxt, Vdac3,
Vegfa, Vps29, Washc3, Xirp1, Xylb, Yrdc, Zfand6

Down-regulated or lower (293):
Acads, Egfr, Znrf1, Slc66a2, Igfbp3, Urah, Hp, Sult1a1, Ldha, Ehhadh, Ccdc47, G6pc1, Fads1, Lamp2, Nherf1, Lcat, Sec22b, Litaf, Cyp4f6, Stap2, Adh1c, Smpd1, Comt, Nrep, Alb,
Gck, Otc, Cdo1, Pdia4, Retsat, Agpat2, Glod5, Macrod1, Nt5e, Hspa5, Prph, Adhfe1, Selenbp1, Abcc2, Plpp3, Acss2, Akr1d1, Rad23b, Isca2, Ppif, Slc22a18, Azgp1, Pfkfb1, Dgat2, Apoc1,
Msmo1, Akr1c14, Plg, Slc6a13, Slpi, Cycs, Fbxw5, Cbs, Tmem97, Fgb, Khk, Nptxr, Pon1, Sparc, Plac8, LOC100910973, Col18a1, Hadh, Apoa5, Napa, Ppp1r3c, Bkgd, Ahcy, Pgrmc1, Btg2,
Lman1, Hmga2, Ebp, Aif1, Hrg, Myh9, Nr1h3, Fmo1, Acp2, Selenop, Rbm8a, Ldhal1, Hpn, Hsd17b6, Bsg, Cideb, Bmp1, Fbp1, Sigmar1, Acox1, Cox7b, Slc16a1, G0s2, Sar1b, Cyp2a2,
Mif, Cyp2c11, Dcxr, Tollip, Csad, RGD1565157, Perp, Depp1, RGD1565889, Vkorc1, Hspb8, Abhd14b, Gamt, Stard10, Pdia3, Serp1, Dcaf4, Shmt2, Wbp1l, Rpl6, Csrp1, Mtarc1, Gckr, Cpb2, Slc10a1,
Rrp7a, Pnp, Ctsc, Serpina3m, Insig2, Raly, Nr1h4, C17h6orf62-ps1, Copz1, Pgrmc2, Aldh3a2, Papss2, Dusp2, Slc27a2, Col4a1, Prdx2, Acadm, Scarb1, Hmgcs1, Oaf, Ei24, C1qc, Ctss, Alas2, Dio1,
Sumo3, Ier2, Lrp1, Ak3, Dpys, Atp5f1d, Apoe, Abtb2, Agt, Slc25a3, Os9, Acsl1, Ugp2, Rnaset2, Slc37a4, Rps19, Arap1, Pmvk, Dmgdh, Tmed2, Atp5mc1, Cd14, Pgk1, Slc46a1, C3,
Pkdcc, Mst1, Pecr, Acox2, Adipor2, Mrps5, Crot, Canx, Cops9, Rpl10a, Crem, Clpx, Atp13a1, Cpn1, Atp5mc2, Slc25a10, Gda, Notch2, Swi5, Cebpa, Acaa1b, Pxmp4, Tprg1l, Serpina3c, Tat,
Acta2, Nnt, Nudt4, Ethe1, Gjb1, Pah, Abcc6, Uso1, Ctdsp1, Serpind1, Nsdhl, Hao2, Herpud1, Gbe1, Hal, Wfdc2, Stac3, Tmem176a, Nit1, Rarres2, Bach1, Tmem14c, Serping1, Pnrc1, Map2k5,
Smim14, Ces1c, Copb2, Ubqln1, Gc, Nubp1, Apoa1, C1qb, Fetub, Pigr, Cd74, Cavin3, Rack1, Acly, Adtrp, Cpt2, Cldn3, Hsd17b10, Gabarap, Slc25a25, Sc5d, Taldo1, Fah, Mpp1, Snw1,
Serpina11, Fasn, Kynu, Secisbp2l, Mrfap1, RGD1561181, Gstm1, Inhbe, Serpina3n, Pklr, Hsd17b12, Pttg1ip, RT1-Da, Cyp2c22, Clu, Tmbim6, Hsd3b7, Tmem205, Rnf10, Cfl1, Mgat3, Sephs2, Ibsp, Osgin1, Zfp36l1,
Adora3, Rpl29, Srsf5, Atp6v1c1, Cpq, Pts, Atf3, Rab5if, Tln1, Dhrs3, Fabp1, Arhgef19, Baat, Atp5mc3, P4hb, Slc38a3, Tmem150a, Tsc22d1
